# BA-72-YP01_10uM

Organism: Homo sapiens
Source: Harmonizome dataset NIBR DRUG-seq U2OS MoA Box Gene Expression Profiles
Set type: drug perturbation
Association: gene-drug perturbation associations by differential expression of gene following drug perturbation
Measurement: gene expression by RNA-seq

Dose=10uM, Methyl 2-[(4-fluorobenzoyl)amino]benzoate, Golgi ARF 1 (ADP-Ribosylation Factor) GTPase activator targeting ARF1 (Novartis, 310557)

Increased expression (11):
FKBP1A VKORC1 RPS18 APRT CD63 PDIA4 NDUFA7 ZNF487 RPL10A ZSWIM8 CDC20

Decreased expression (42):
- ZNF302 (zinc finger protein 302)
- BORCS8 (BLOC-1 related complex subunit 8)
- ARMC7 (armadillo repeat containing 7)
- QKI (QKI, KH domain containing RNA binding)
- SAA2 (serum amyloid A2)
- TMEM127 (transmembrane protein 127)
- DDX1 (DEAD-box helicase 1)
- ATAD5 (ATPase family AAA domain containing 5)
- FAF2 (Fas associated factor family member 2)
- ZNF579 (zinc finger protein 579)
- CCDC152 (coiled-coil domain containing 152)
- LRRC57 (leucine rich repeat containing 57)
- XYLB (xylulokinase)
- JPT2 (Jupiter microtubule associated homolog 2)
- DNAJA1 (DnaJ heat shock protein family (Hsp40) member A1)
- RBMS2 (RNA binding motif single stranded interacting protein 2)
- FBXL12 (F-box and leucine rich repeat protein 12)
- JPT1 (Jupiter microtubule associated homolog 1)
- LUC7L3 (LUC7 like 3 pre-mRNA splicing factor)
- MED10 (mediator complex subunit 10)
- EEF2 (eukaryotic translation elongation factor 2)
- ST20-MTHFS (ST20-MTHFS readthrough)
- PARP12 (poly(ADP-ribose) polymerase family member 12)
- MYL12A (myosin light chain 12A)
- YY1AP1 (YY1 associated protein 1)
- CTNNBIP1 (catenin beta interacting protein 1)
- GADD45GIP1 (GADD45G interacting protein 1)
- CCNC (cyclin C)
- KMT2E (lysine methyltransferase 2E (inactive))
- RPL36 (ribosomal protein L36)
- SMIM8 (small integral membrane protein 8)
- MTMR14 (myotubularin related protein 14)
- ENDOG (endonuclease G)
- DARS2 (aspartyl-tRNA synthetase 2, mitochondrial)
- PPP2R5D (protein phosphatase 2 regulatory subunit B'delta)
- ZNF791 (zinc finger protein 791)
- ADAM9 (ADAM metallopeptidase domain 9)
- SUPV3L1 (Suv3 like RNA helicase)
- RP9 (RP9 pre-mRNA splicing factor)
- AP3S2 (adaptor related protein complex 3 subunit sigma 2)
- PHACTR4 (phosphatase and actin regulator 4)
- WASHC1 (WASH complex subunit 1)

Link: https://pubchem.ncbi.nlm.nih.gov/compound/310557
